Set: CPC018 A549 24H-niclosamide-10.0
Species: Homo sapiens
Database: Enrichr library LINCS L1000 Chem Pert
Set type: genes differentially expressed after treatment with a drug or compound
Resource: https://clue.io/

Up-regulated or higher (98):
ABI2, ACO2, ALMS1, ALOX5AP, APMAP, AQP1, ARHGAP19, ARHGAP22, ARID5B, ARRB2, ARSD, ASMT, ASPN, ATF5, ATG10, ATP1A1, ATP2C1, ATP6V0E1, ATP6V1C1, ATXN10, BABAM1, BHLHE40, BICD2, C11orf71, CALU,
CASP6, CCDC59, CCL25, CCR9, CD163, CDC14B, CEP170, CEP57, CGA, COL1A1, COL2A1, DDB2, DIMT1, DLEC1, DLG4, FOS, FRMPD4, GABPB1, GAPDH, GGCX, GJB3, GNL3L, GNS, GOSR1, GUF1,
HEATR1, HEMK1, HIGD2A, HNF4G, HSPA1L, HUNK, HUS1, ID4, IFT122, IKBKB, IKBKE, IL22RA1, IL2RB, ITGB6, ITGBL1, JPT2, KCNJ5, KLF9, LMO4, LSM14A, MARS1, MVB12B, NOX4, NPRL3, NQO2,
NR3C1, NRF1, OTOF, PHKB, PID1, PLPBP, PLSCR2, POU3F1, PPP1R14B, PPP2R5D, PRCP, PRPF18, QKI, SLC38A6, SLC5A6, STUM, TAF6, TAX1BP1, TBC1D1, TFCP2, TM4SF1, TNFAIP8, UBQLN2

Down-regulated or lower (76):
ABCD1, ADAM3A, ADAM5, ADI1, ADRB2, AGGF1, AJAP1, ALAD, AMDHD2, ASGR1, ATP6V1D, B3GALT1, BBLN, BCL6, BDH1, C22orf31, C2CD2, CACFD1, CADM4, CALCRL, CASKIN2, CASQ2, CDKL3, CHERP, CHST3,
CIAO3, CIB2, COLEC11, CRB1, CTDP1, CYP1A1, CYP4B1, DAXX, DEGS1, DNAJC1, DNAJC4, DNPH1, DRAP1, DUSP3, EVA1B, FDPS, FGFR2, FKBP4, FLAD1, FMO2, FOLH1, GALE, GAPDH, GFER, GFI1B,
GMIP, GNPDA1, GPATCH3, GUCY1A2, HDAC2, HROB, ME2, MELK, MYL9, NALF2, NGRN, NOP14-AS1, NUP62, OXCT1, PLSCR1, PTGDR2, RAB27A, RALB, SATB1, SGF29, STAT5B, TNFRSF4, TUBB6, UBE3B, USP14,
WDR26
